Gene list: BRD-K27638907
Species: Homo sapiens
Database: Harmonizome dataset LINCS L1000 CMAP Chemical Perturbation Consensus Signatures
Set type: small molecule perturbation
Association: gene-small molecule associations by differential expression of gene following small molecule perturbation
Measurement: gene expression by L1000 assay

Increased expression (3):
- CLDN15 (claudin 15)
- PSME1 (proteasome activator subunit 1)
- SLC22A13 (solute carrier family 22 member 13)

Decreased expression (1):
- GAPDH (glyceraldehyde-3-phosphate dehydrogenase)
